CPC012 HCC515 6H-BRD-K71935468-10.0
Homo sapiens, Enrichr library LINCS L1000 Chem Pert

Set type: genes differentially expressed after treatment with a drug or compound
Resource: https://clue.io/

Up-regulated or higher (61):
AGGF1, AKAP8L, ALDH18A1, APEH, ATP2B2, BSPRY, C5, CCL25, CENPC, CORO1A, CYLD, DDX19A, DICER1, DOCK6, EML3, ERG, FKBP4, FLNA, FNBP1, FPGS, GLO1, GLRA3, GZMA, HCG4B, HMBS,
HNF4G, HNRNPH2, HSP90B1, HSPH1, IGHM, ITGA2, JPT2, KARS1, KCNQ1, KLHL21, KXD1, MELK, NPM1, NREP, PHGDH, PLXNA1, POLG2, REEP4, REG1CP, RFC2, RFPL2, RPA1, SPEN, TBC1D31, UBE3B,
ZNF586, ZNF783, ZNF787, ZNF79, ZNHIT2, ZNHIT3, ZNHIT6, ZSCAN18, ZSCAN5A, ZSWIM1, ZWILCH

Down-regulated or lower (76):
ABCC5 ACTR5 ADAT1 ADM ADRA1A ALCAM ALG12 ANXA7 AOX1 AQP7 ARHGAP19 ARHGAP32 ARHGAP33 ARHGEF16 ARL3 ASF1A ASGR1 ATF4 BBS4 BLCAP BRD3OS C6orf62 CD209 CDC42EP4 CHD8
CNOT4 COL4A3 COMMD8 CTSE DBR1 DCAF8 DDAH1 DDX47 DHRS9 DLK2 DOT1L EIF5A FUBP1 GABRP GABRR2 GAPDH GRK3 GRM5 HBB HEXB HFE HGF IFRD1 IL16 IL22RA1
IL27RA IPO9 ITIH4 KCNJ12 MAPRE3 NAV2 NCK2 NPBWR2 NR0B1 NR0B2 NUDT18 OR7C1 PDE4DIP PPFIBP2 PPID PPP2R5D PRPF18 PSMG1 PTK2 PTPN13 PUF60 RBM6 SCP2 TUBB6 XBP1
ZNF10
